LJP008 A375 24H-CGP-60474-0.37
Homo sapiens, Enrichr library LINCS L1000 Chem Pert

Set type: genes differentially expressed after treatment with a drug or compound
Resource: https://clue.io/

Up-regulated or higher (170):
ADAMTS1, ADCY1, ADH1B, ALDH6A1, ANXA5, APBB2, APOLD1, AQP1, ATF3, ATP2B1, ATP6V0E2, BEX1, BEX4, BHLHE40, BTG2, C3, CADM1, CAP2, CARMIL1, CAV1, CCDC92, CCL8, CCN1, CCN2, CD34,
CD48, CDH11, CDH6, CDKN2C, CES1, CLU, COG5, COL15A1, COL6A3, COLEC12, CPVL, CXCL10, CXCL13, CXCL9, CXCR4, CYLD, DIO2, DLC1, DNPH1, DUSP1, DUSP10, DUSP5, EDNRA, EGR1, EGR2,
EGR3, EIF5A, EMP1, EPHX1, F3, F8, FCER1G, FGL2, FMO2, FOLR1, FOSB, FOXF1, FZD6, G0S2, GADD45B, GALNT12, GEM, GLUL, GNG11, GPM6A, GPR183, GPRASP1, GPX1, GPX3, GREM1,
GUK1, GUSBP3, H1-2, H4C8, HEG1, HERPUD1, HLA-DPB1, HMGN5, HP, ICAM3, IDS, IER3, IFI44, IFI44L, IGFBP3, IL6, INHBA, IRF8, ISG15, ITM2A, JUNB, KCNAB1, KCNJ2, LAMP5, LEF1,
LMO3, LOX, LRBA, LRRC17, LSR, LYN, MAOA, ME1, MEIS1, MINDY1, MMP11, MSRA, MSX1, MYC, NR3C1, NR4A1, NR4A2, NR4A3, P4HTM, PDK4, PLAU, PLD3, PLPPR4, PLVAP, PLXDC1,
PRKAR2B, PRKCB, PSMB9, PTGS1, PTN, RAMP1, RBP1, REG1A, RGS1, RGS16, RGS2, RGS5, RHOBTB3, RHOV, RPS4Y1, RUBCNL, SAT1, SCG2, SH3GLB2, SHC1, SIK1, SMYD3, SORD, SPARCL1, SSPN,
STC1, TBX3, TCEAL9, TCF4, TFPI2, TIPARP, TMEM158, TMOD1, TMSB15A, TPGS2, TRBC1, TRD, TSPAN1, TSPAN7, TYROBP, VAV3, WFDC2, WNT5A, ZNF264, ZSCAN18

Down-regulated or lower (81):
- ATP1B1 (ATPase Na+/K+ transporting subunit beta 1)
- MAGEA4 (MAGE family member A4)
- CD58 (CD58 molecule)
- PRPF4 (pre-mRNA splicing tri-snRNP complex factor PRPF4)
- S100P (S100 calcium binding protein P)
- RAE1 (ribonucleic acid export 1)
- SEMA3C (semaphorin 3C)
- SPINK1 (serine peptidase inhibitor Kazal type 1)
- MKNK2 (MAPK interacting serine/threonine kinase 2)
- RNPS1 (RNA binding protein with serine rich domain 1)
- ADGRG6 (adhesion G protein-coupled receptor G6)
- POLE2 (DNA polymerase epsilon 2, accessory subunit)
- PDHX (pyruvate dehydrogenase complex component X)
- RRAGC (Ras related GTP binding C)
- CEMIP (cell migration inducing hyaluronidase 1)
- KRT16 (keratin 16)
- PACSIN2 (protein kinase C and casein kinase substrate in neurons 2)
- NR2F6 (nuclear receptor subfamily 2 group F member 6)
- STOM (stomatin)
- EIF5 (eukaryotic translation initiation factor 5)
- KCTD12 (potassium channel tetramerization domain containing 12)
- SLC6A14 (solute carrier family 6 member 14)
- CLPX (caseinolytic mitochondrial matrix peptidase chaperone subunit X)
- NUP62 (nucleoporin 62)
- FERMT1 (FERM domain containing kindlin 1)
- MBNL2 (muscleblind like splicing regulator 2)
- VDAC1 (voltage dependent anion channel 1)
- KPNA2 (karyopherin subunit alpha 2)
- MED17 (mediator complex subunit 17)
- ZDHHC7 (zDHHC palmitoyltransferase 7)
- KRT23 (keratin 23)
- KRT14 (keratin 14)
- TLE1 (TLE family member 1, transcriptional corepressor)
- PLK1 (polo like kinase 1)
- NOL11 (nucleolar protein 11)
- S100A7 (S100 calcium binding protein A7)
- TMEM97 (transmembrane protein 97)
- IDI1 (isopentenyl-diphosphate delta isomerase 1)
- JMJD6 (jumonji domain containing 6, arginine demethylase and lysine hydroxylase)
- CDC20 (cell division cycle 20)
- CD24 (CD24 molecule)
- GRWD1 (glutamate rich WD repeat containing 1)
- TOB1 (transducer of ERBB2, 1)
- CCNA2 (cyclin A2)
- SLC12A2 (solute carrier family 12 member 2)
- TUBB2A (tubulin beta 2A class IIa)
- USP1 (ubiquitin specific peptidase 1)
- MELK (maternal embryonic leucine zipper kinase)
- PTPN12 (protein tyrosine phosphatase non-receptor type 12)
- USP22 (ubiquitin specific peptidase 22)
- PLIN2 (perilipin 2)
- SCRG1 (stimulator of chondrogenesis 1)
- TXLNA (taxilin alpha)
- TGFBR2 (transforming growth factor beta receptor 2)
- TOP2A (DNA topoisomerase II alpha)
- EIF3F (eukaryotic translation initiation factor 3 subunit F)
- HPGD (15-hydroxyprostaglandin dehydrogenase)
- S100A9 (S100 calcium binding protein A9)
- DPH2 (diphthamide biosynthesis 2)
- PNP (purine nucleoside phosphorylase)
- TIMM9 (translocase of inner mitochondrial membrane 9)
- ELF5 (E74 like ETS transcription factor 5)
- TCN1 (transcobalamin 1)
- TUBB4B (tubulin beta 4B class IVb)
- SNX7 (sorting nexin 7)
- SORL1 (sortilin related receptor 1)
- USP3 (ubiquitin specific peptidase 3)
- CCNB2 (cyclin B2)
- TXNDC9 (thioredoxin domain containing 9)
- CDC25B (cell division cycle 25B)
- NOP56 (NOP56 ribonucleoprotein)
- HSPA8 (heat shock protein family A (Hsp70) member 8)
- MYO1D (myosin ID)
- YKT6 (YKT6 vesicular SNARE protein)
- PCNA (proliferating cell nuclear antigen)
- CEACAM5 (CEA cell adhesion molecule 5)
- ABCF3 (ATP binding cassette subfamily F member 3)
- PACSIN3 (protein kinase C and casein kinase substrate in neurons 3)
- DLK1 (delta like non-canonical Notch ligand 1)
- IGFBP4 (insulin like growth factor binding protein 4)
- CTBP2 (C-terminal binding protein 2)
